Organism: Homo sapiens
Source: Harmonizome dataset Carcinogenome Chemical Perturbation Carcinogenicity Signatures
Set type: small molecule perturbation
Association: gene-small molecule perturbation associations by differential expression of gene following small molecule perturbation
Measurement: gene expression by L1000 assay

Increased expression (31):
CYCS AGL MLLT11 CBR3 NUDT9 CCL2 UBQLN2 GPATCH8 STK10 DIPK1A KLHL9 HLA-DMA IKBKE VGLL4 INPP4B RPP38 MEST IKZF1 PLCB3 EXTL2 PRR15L CARMIL1 ZNF589 PLSCR3 FSD1
CHMP6 SIRT3 DNAJC15 SKIC8 IGFBP3 TIMM22

Decreased expression (22):
TLR4 ZNF586 CDC20 HSD17B11 LDHD OXA1L ZMIZ1 ACAA1 PLEKHJ1 PRPF4 CNDP2 CCNB2 USP6NL ATP6V1D PPP2R5E FBXL12 ARID5B PKIG DNMT1 PPOX XPO7 ERO1A

Set: CRCGN010_HEPG2_24H:C11
1-phenyl-2-thiourea 2.54 um perturbation at 24 h in HEPG2 (Carcinogenome)
